Organism: Homo sapiens
Source: CM4AI KOLF21J CRISPRi Gene Perturbation Atlas, Harmonizome

Up-regulated genes (243):
ABCB1, ABCG4, ACSL5, AFAP1, AHSG, AKR1B1, AKR1C2, AKR1E2, ALB, ALDH1A1, ALKAL1, AMIGO1, ANGPTL6, AOC1, ARHGAP36, ARRDC5, ASB1, ASMT, ASTN2, ATOH1, ATP13A5, ATP5MGL, ATP8B4, AVPR1B, BCAS3,
BCL6B, BCORL1, BDKRB1, BMX, BRINP3, C17orf113, C1orf105, C1orf185, C1QL2, C5AR1, C9orf50, CA9, CACNB4, CACNG3, CAPN8, CAPRIN1, CARNS1, CATSPERT, CAVIN3, CBR3, CCDC152, CCDC38, CCDC42, CCDC62, CD177,
CD209, CELA2A, CFAP119, CFAP141, CISD1, CLEC18A, CLUL1, CNDP1, CNGB3, CNR2, COPG1, CPPED1, CRYBA1, CSAG3, CSDC2, CSPG4, CTXND1, CYP2D6, CYP3A4, DDTL, DESI2, DMRTC1, DNAJC5B, DNMT3L, DOLPP1,
DPPA3, DRC1, DTX4, ELAVL4, ELOVL1, ERFE, EVI2A, EVL, F10, FAM163A, FAM81B, FGD2, FOXD1, FOXE3, FOXN4, FPR2, FRG2C, FSCN1, GALR3, GBA1, GJB3, GJB5, GLOD5, GPAT3, GPR150,
HAL, HBA1, HSPA1L, HTR3E, ICAM2, IDUA, IGSF10, IQCJ, IQSEC2, ITGA10, ITGB7, KCNH3, KCTD18, KISS1R, KLF15, LACTB2, LANCL3, LARGE2, LIMS1, LOXL4, LRCOL1, LY6K, MAEL, MAGEB16, MCAT,
MCTS1, MFNG, MGRN1, MISP, MMP20, MOG, MORN2, MOS, MPIG6B, MRPL48, MRPS25, MS4A12, MS4A7, MYO7A, NDRG1, NELL1, NHERF4, NHLRC1, NKX2-6, NLRP6, NNMT, NPFF, NPHP1, NTF4, NUTM2D,
OOSP1, OPRK1, OR10AG1, OR2A14, OR2H2, OR52A5, OR52N4, OR5P3, OXER1, PAQR3, PCDHGA11, PCDHGB1, PDZD9, PF4V1, PFKFB3, PGC, PIAS1, PLD4, PLEKHG7, PLET1, PNMA5, PNMA8B, POTEI, POU5F1, PPP2R5A,
PRDM7, PRH2, PRRX1, PRSS53, PTPRH, RAD51AP1, RASSF9, RBM24, RCBTB1, RDH11, RESF1, REST, SCT, SEC14L3, SELENOH, SENP5, SERINC4, SERPIND1, SGK2, SGPP2, SKIL, SLC22A14, SLC25A45, SLC28A3, SLC35G6,
SLC38A3, SLC6A20, SLC6A4, SLC9A2, SLFN12, SMIM30, SPATA22, SPATA31H1, STARD13, STYXL2, SYCE3, SYNJ2, TAS2R1, TAS2R13, TBXT, TDRD6, TEX13C, THSD8, TLR7, TLR8, TMEM196, TMEM208, TMEM236, TMEM31, TMPRSS11A,
TMPRSS11F, TMPRSS3, TNFRSF6B, TNNI1, TRHR, TRMT10C, UCN, UCP1, UNC93A, UPK3B, USP48, VAX1, WNT4, YIPF2, ZMYND10, ZNF471, ZNF789, ZNF843

Silenced gene: SRSF8
